Organism: Mus musculus
Source: Enrichr library RNAseq Automatic GEO Signatures Mouse
Set type: genes differentially expressed between conditions of a GEO RNA-seq study

Up-regulated or higher (250):
Lsp1, Lrrk1, Ifi203, Wfdc17, Gm7694, Arhgap6, Itga9, Col5a1, App, Rap1gap2, Skap2, Abcc1, Sirpa, Dtx1, Cd180, Iqsec2, Eng, Trim58, Nxpe1-ps, Neurl3, Zfp831, Rin3, Tmem132a, Cbfa2t3, Celsr3,
Col6a2, Abca3, Gas6, Tgm3, Peli2, Dach1, Mpo, Cxcl12, Tagap, Ctdspl, Meis1, Ncs1, Lbp, Samhd1, Fasl, Naip6, P2ry2, Tfec, Ccr1, H2-DMa, Slc18a2, Hsd3b7, Ccdc22, Gcnt2, Ccl9,
Itgax, Cfp, Ccr5, Hp, Anxa3, Pla2g15, Itgb3, Cebpa, Mmrn1, Slc5a5, Il18rap, Oas3, Tmie, Ugt1a7c, Tifa, Gm21040, Rgs18, Myo1f, Bpifc, Plek, Cd52, Bgn, Angpt1, Paqr7, Cox6a2,
Ccnd1, 9030619P08Rik, Il15, Rasal1, Adgrl4, Sh2d1b1, Flt3, Ptafr, Epb41l3, Hoxa9, Pak1, Cd300c2, Cd81, Tspan32, Adamdec1, Paox, Sema3d, Grk3, Fstl1, Dock7, Slc35d3, Csf1, Matk, Sgms1, P2ry14,
Cdh23, Apoe, Hpse, Atp1a3, Ggt5, Tmem121b, Fn1, Hoxa7, Il6ra, Cd6, Slc8b1, Ltbp3, Lst1, RP23-92D22.3, Selenon, Runx2, Alox5ap, Mmp2, Siglecf, Bcl6, Cd300a, Tnfaip8l2, Mtus1, Smad7, Sytl4,
Depp1, Abca1, Scin, Trpm2, Samd9l, Ica1, Slpi, Hic1, Tek, Myadm, Pip4k2a, Tpsb2, Col1a2, Bex6, Septin8, Myct1, Lmo2, Cd44, Kcnk12, Msrb3, Irf8, Srgap3, Plxnb2, Dennd5a, Nod1,
Nfam1, Adgrl1, Sash1, Zeb2, Il31ra, Pi16, Map4k5, Csf3r, Cd300lb, Thbs1, Man2b1, Cyp1b1, Arhgap17, Il1r1, Atp2b4, Csgalnact2, Fbxl20, Tgm2, Tyrobp, Lpcat1, Gsn, Tmem273, Itgam, Pcp4l1, Ifi209,
St3gal2, Phka2, Ldlrap1, Ca2, Csf2rb, Dhrs3, Lrp1, Tfr2, Chit1, Pgap4, Ccl3, Pf4, Tlr7, Rgl1, Ttpa, Spi1, Ltbr, Cd14, Ncf1, Rab32, Ptpre, H2-Ob, Slc12a6, Trim30b, Hgf,
Vangl2, Csf1r, Themis2, Vill, Lyz2, Aldh2, Ugt1a8, Itgb5, Esam, Kcng1, Htra3, Chn2, Kit, Ryr1, Mn1, Cd34, Ccr2, St3gal5, Rgs2, Cds1, Gramd2b, Psme2b, Fcgr3, Cyria, Slco3a1,
Rgs10, Adam15, Lyn, Prcp, Selenbp1, Lpcat2, Ffar2, Tal1, Mgst1, Pdgfrb, Pou2f2, Nynrin, Mef2c, Svip, Adap1, Zfp36, Prtn3, Col1a1, Sned1, Hdac5, Pik3ap1, Bcl11a, Itgb7, Lztfl1, Serpinf1

Down-regulated or lower (250):
Ifitm3, 1500009L16Rik, Olfm1, Prkca, Ubac2, Cd24a, Sema7a, Nsg2, Atp8a1, Il2ra, Arhgap5, Rgcc, Nfil3, Mbd2, Gzma, P2ry10, Mpp1, Prtg, Lck, Chdh, Zdhhc14, Gyg1, Ngly1, Tnfsf11, Lyset,
Galnt12, Xbp1, Camk2d, Slc37a3, Col15a1, Cysltr1, Sh2d2a, Cndp2, Kbtbd11, D630039A03Rik, Tspan2, Gimap5, Adgrd1, Uck2, Casp3, Adamts6, Lama5, Tshz2, Pfkp, Hip1, Pdzd2, Abcb9, Thy1, Scart1, Esm1,
Napsa, Upp1, Gnai3, Vrtn, Pgm2, Arl4c, Strip2, Rexo5, Ptpn2, Bcl11b, Khdc1a, Bhlhe40, Fyb1, Prrg4, Nqo1, Fam20a, Ctla4, Slc2a4, Bfsp2, Anxa2, Tubb3, Sh2d1a, Fmnl2, Prkd2, Plxdc2,
Tulp4, Oaf, Hif1a, Sidt1, Diablo, Socs2, Vat1l, Mrpl41, Cd3d, Pcdh7, Gpt2, Retnlb, Akr1c13, Lat, Tfrc, Angptl2, Trdc, Colq, Gm13237, S100a6, Gimap4, Lig4, Enah, Itk, Slc16a10,
Casp6, St8sia2, Fhl2, Socs1, Tnfrsf9, Lef1, Ccr4, Il7r, Thrb, Adam2, Rilpl1, Asns, Stxbp6, Lgals9, Ly6d, Akr1c12, Fam169b, Traf4, Tas1r1, Nck2, Stk39, Trgc1, Necab1, Lratd2, Dhx58,
Map3k8, Tnfsf10, Dpp4, Mllt3, Ezr, Cpne7, Parp9, Kpna2, Tcf12, Trgc2, Cpt1a, Slc5a9, Zfp709, Tcof1, Txk, Mfsd2a, Ybx2, Trdv5, Ppt1, Uso1, Ifngr1, Idi1, Trp53i11, Dnai4, Ect2,
Or6b13, Prkch, Eri2, Acox2, Icosl, Rasgrp1, Slc30a4, Gimap7, Tspan13, Arpp21, Lgals1, Crip1, Trgc4, Lipg, Arnt2, Sh3bp5, Gbp6, Rnf125, Ptgfrn, Mcub, Endou, Rag2, Fkbp5, Tmtc2, Adora2a,
Hspa12b, Tgtp1, Gfra1, Sla2, Mybpc3, Ifitm2, C1galt1, Ptprf, Nudt7, Pdcd1, Dgke, Podxl, Rras2, Gpsm2, Dipk2a, Ift80, Glp1r, Bcl2, Cd3e, Camk2a, Sytl3, Mpzl2, Gbp7, Rhoq, Cdc25b,
Kcnk5, Pla2g12a, Drc1, Cd3g, Dlk1, Ets1, Ccnjl, Armcx4, Slc16a5, Prickle1, Dock9, Rag1, Trav14n-2, Rapgef3, Cobll1, Tm9sf2, Frmd6, Gm28053, Morc1, Trav14d-2, Podnl1, Rab27a, Entpd5, Kremen1, Cpne2,
C1qtnf1, Ccnd3, Ikzf4, H2-Q6, Crim1, Atp8b2, 2510009E07Rik, Gimap8, Slc29a1, Galnt3, Prelid2, Cd247, Cxcr5, Prss57, Cst7, Lrp12, Igtp, Ppic, B4galnt2, Gimap9, Actr3b, Gprin3, Epcam, Map7, Il17rb

Gene list: Asynchronous Combinatorial Bcl11B Commitment GSE76606 2
Study: GSE76606
